Set: Profile Hepatocellular Carcinoma Sequencing GSE104310 1
Species: Homo sapiens
Database: Enrichr library RNAseq Automatic GEO Signatures Human
Study: GSE104310
Set type: genes differentially expressed between conditions of a GEO RNA-seq study

Up-regulated or higher (250):
ACKR5, ADAMTS13, ADGRB3, ADGRE1, ADRA1A, ADRA2B, ALB, ALLC, AMHR2, ANGPTL6, ANKRD55, ASPA, ATOH8, BEX1, BMP10, BMP5, BMP6, BMPER, C14orf180, C21orf91, CADM2, CADM3, CAMK4, CCBE1, CCL14,
CCL3, CCL4, CD163, CD244, CD4, CDH19, CETP, CFP, CH17-224D4.1, CHIC2, CHRM2, CHST4, CLDN10, CLEC12A, CLEC1B, CLEC4G, CLEC4M, CLK1, CLN8, CMYA5, CNTN3, COL25A1, COL6A6, COLEC10, CPEB3,
CR1, CRHBP, CRISPLD1, CSRNP1, CXCL14, CYP1A2, CYP39A1, DACH1, DBH, DPT, DSCAML1, DTHD1, ECM1, EDNRB, EGR1, EGR2, EHD3, ESR1, ESRRG, FAM163B, FAM180A, FCGR2B, FCN2, FCN3, FCRL3,
FGL2, FOS, FOSB, FPR2, FREM2, FRMD4B, GCH1, GCNT1, GDF2, GHR, GLP2R, GNA14, GNRH2, GREM2, GSPT2, GVINP1, HAMP, HAND2, HEPN1, HERC5, HGF, HHIP, HMGCLL1, HSD17B2, IGHA2,
IGHM, IGHV1-18, IGHV1-3, IGHV2-5, IGHV3-11, IGHV3-15, IGHV3-21, IGHV3-23, IGHV3-66, IGHV3-7, IGHV3-72, IGHV3-74, IGHV4-39, IGKV1-27, IGKV1-33, IGKV1-6, IGKV2-30, IGKV4-1, IGLON5, IGLV2-11, IGLV2-14, IGLV2-18, IGLV2-23, IGLV4-69, IGLV7-43,
IGLV7-46, IL2RB, INMT-MINDY4, INS-IGF2, IPCEF1, IRF4, IRF8, ITGA9, ITLN1, JCHAIN, KAZN, KBTBD11, KCNJ10, KCNK17, KDM6B, KIF19, KLRK1, LIFR, LILRA5, LILRB5, LONRF1, LRRC4, LRRC55, LRRN1, LRRN3,
LTK, LYVE1, MAN1C1, MARCO, MICU3, MMRN1, MRC1, MS4A6A, MUC6, NAT2, NCAM1, NDEL1, NDST3, NFAM1, NGFR, NIPAL1, NPY1R, NR4A1, NR4A2, NTF3, NTN4, NXF3, OIT3, OLFML3, P2RY12,
P2RY13, P3H2, PAMR1, PDE2A, PDE7B, PDZRN4, PER1, PGM5, PHLDA1, PHOSPHO1, PITPNM3, PLAC8, PLSCR4, PRIMA1, PRKAR2B, PROM1, PTGS2, PTH1R, PTPN13, RASGEF1B, RDH5, RELN, RIC3, RIPOR3, RMDN2,
RND3, RNF125, RP11-467J12.4, RP11-644F5.10, RRN3P1, RSPO3, SCARA5, SCIMP, SCN11A, SEMA6D, SFRP1, SFRP5, SIGLEC1, SIGLEC11, SIRT1, SLC16A4, SLC38A2, SLC5A1, SLC6A19, SLC7A2, SLC8A1, SLC9A9, SLITRK6, SOCS2, SPART,
SPP2, SPSB4, SRPX, ST6GAL2, STAB2, SYT10, SYT9, TANK, TCHH, TCIM, TCL1A, TEK, TFPI2, TIAM1, TIMD4, TLR4, TMEM132E, TMEM26, TMEM47, TRIB1, TTC36, VIPR1, ZFP1, ZFP36, ZNF334

Down-regulated or lower (250):
KIF4A, CENPA, H2BC20P, ORMDL2, TK1, RPN2, ARPIN, SPC25, RP5-850E9.3, NARS1, NME1, NR2C2AP, HDAC11, TUBG1, TUBB4B, KIF23, TOP2A, C19orf47, SLC39A7, TKT, TLCD1, C5orf34, CDC6, POLQ, HOXD9,
PPIA, ERICH5, FTSJ3, FEN1, CEP55, SCAMP3, BLOC1S3, DDX10, PBK, CENPF, HMMR, CAP2, SDF2L1, PRXL2B, FANCI, COX4I2, MARS1, SCNM1, NDC80, CRELD2, E2F2, SPNS1, UBE2T, DYNLRB1, FOXM1,
TCOF1, FLVCR1, EFTUD2, GPATCH4, KIF18B, TOMM34, DNAJB11, KIF20A, SAC3D1, FASN, NUSAP1, APLN, EZH2, CDCA5, WDR62, PARP2, CLSPN, ITGB3BP, POC1A, CD34, TAF6, RP11-134F2.8, PLOD3, RP11-435F17.3, POLR2K,
EHMT2, NUP62, CENPH, PORCN, HSPB1, SAE1, CDCA3, ECT2, RNASEH2A, VMA12, MND1, LSM2, ALDOC, COXFA4L2, ALKBH6, CEP131, ARHGAP11A, RRP9, AATF, INCENP, SLC68A1, CCNB2, PHF14, PSMB3, DEPDC1,
NEU1, PSMD2, EPRS1, MYPOP, TTC39A, MSH5-SAPCD1, CHAF1A, BOLA2B, TDRKH, E2F1, THY1, TOMM40, HROB, PPIL1, TSEN54, RFX5, ADRM1, PXMP4, MED24, PFDN6, RAD51C, CCDC137, SLC35B1, TRAF2, ARHGEF39,
GABRD, NSMCE2, DTL, TROAP, CDC25A, NUPR1, PRC1, MCM10, CENPI, UBE2S, SNRPA, PSMG3, ORC1, KPNA2, RMI2, AP5Z1, HM13, EXO1, MELK, ALG3, MSTO1, CSPG4, TCHP, UNC119, PSMC4,
TMEM81, LSM4, EBF2, GARS1, NPLOC4, UBE2M, BOP1, CCT6A, PLVAP, CKAP2L, GTSE1, FOXK2, EME1, PRKAR2A, PPIB, CDC45, ESM1, MRPS17, HSP90AB1, HGS, GMPPB, HJURP, NSUN5, GMNN, ANLN,
FANCD2, NAT9, TUBA1B, PKN3, CDPF1, MID1IP1, MKI67, PTTG1, RACGAP1, ITPK1, TUBA1C, XRCC1, LRRC59, BOLA2, WIPF2, ITGA6, GTF2IP1, RFX8, CETN2, SKA2, FDPS, RASD2, MXD3, CS, ANXA2,
PDCD5, CTSA, ZNF775, TRAIP, CDCA2, STIP1, BIRC5, ACLY, SACK1D, ACACA, HIGD1B, DSCC1, SKA3, PLCE1, SLC26A6, PSME3, CDCA8, CDH13, MRPS23, BUB1B, YIF1B, BPGM, UBE2C, RAD51, E2F7,
PSMC3IP, NCAPG, DDX41, ANAPC7, FAM111B, SNRPC, PLK1, SQLE, PKMYT1, SLC50A1, DIAPH3, NABP2, DCTN2, NCAPH, RFC4, U47924.6, SLC25A39, MANF, CHEK1, BUB1, MRGBP, PPFIA3, TRIM45, SPRYD3, TUBG2
